Organism: Homo sapiens
Source: Enrichr library RNAseq Automatic GEO Signatures Human
Set type: genes differentially expressed between conditions of a GEO RNA-seq study

Up-regulated or higher (250):
AASS, ABCC5, ABCG1, ABTB1, AC138969.4, ACAD11, ADM2, AF011889.5, ALDH2, ANK2, AP000769.1, APH1B, APOL6, ARHGAP26, ARRDC3, ASAP3, ASNS, ASNSP1, ASS1, ATF4, ATF6, ATP2C2, ATXN3, BAZ2B, BCAT1,
BCL11B, BEST1, BEX2, BIRC3, BMS1P1, BX004987.1, CALCOCO2, CAPN5, CARS1, CBFA2T2, CBLB, CBS, CCDC92, CCL20, CCPG1, CD55, CEMIP2, CEP164, CFAP70, CHAC1, CLBA1, CLCN3, CLIC4, CLSTN3, COL6A1,
CTAGE4, CTC1, CTDSP2, CTH, CUL7, CYFIP2, DDIT3, DLG4, DMGDH, DNAH10, DNASE2, DUSP15, DYNC2I1, DYRK1B, ECHDC2, EFCC1, EFR3A, EPB41L5, ERN1, ESRP1, F7, FAAH2, FAM157A, FAM167A, FAM228B,
FAM27E3, FEZ1, FOXO3, FRAS1, FURIN, FUT1, GALC, GARS1, GOLGA6L9, GOLGA8A, GOLGA8B, GOLPH3L, GPCPD1, GPR135, GPT, GRIPAP1, GTF2IP20, GTPBP2, H2BC18, H2BC21, HBP1, HEMK1, HIVEP2, HOXC4, IDH1,
IRF6, JAK1, JAKMIP3, JMY, KDM4A, KDM6B, KDM7A, KLHL24, L3MBTL1, LCN2, LRATD1, LRRC8D, LYRM9, MAP1LC3B, MARF1, ME1, MFSD6, MIA2, MOCOS, MRNIP, MT-ND4L, MTHFD2, MTHFR, MTRNR2L1, MTRNR2L6,
MYL5, MYO15B, N4BP2L2, NADK2, NBEA, NBPF12, NBR1, NBR2, NCKAP5L, NCOA3, NCOA7, NEBL, NFAT5, NFE2L1, NIBAN1, NMNAT2, NPIPA1, NRF1, NUCB2, NUPR1, OGT, PABPC1L, PARP4, PARP8, PBXIP1,
PCK2, PCMTD1, PDCD4, PDE10A, PFN1P2, PHC1, PHGDH, PHYKPL, PKD1P6, PLA2G6, PLEKHG4, PLEKHM1P1, PNPLA7, PPM1M, PRPF40B, PSAT1, PTPN13, PTPRM, PYGB, PZP2P, RAB39B, RCN1, RHBDD1, RNF144B, RNF187,
RNF19A, RNF41, ROCK1P1, RP11-1212A22.4, RP11-274B21.2, RP11-723O4.6, RPS6KA2, S100P, SARS1, SDC4, SEL1L3, SESN2, SEZ6L2, SGPL1, SGSM2, SKIL, SLC1A5, SLC25A36, SLC2A11, SLC31A1, SLC38A2, SLC3A2, SLC43A2, SLC6A9, SLC7A11,
SSPOP, STAC3, STC2, SVIL, TACC2, TBC1D10C, TCEAL7, TES, THBS3, TLCD2, TMC4, TMEM106B, TMEM154, TMEM260, TMEM267, TMEM87A, TNFSF18, TOGARAM1, TOM1L1, TP53INP1, TRIB3, TRIM16, TRIM66, TSC1, TSC22D3,
TSPOAP1, TSPYL2, TTC39B, TTLL3, TUBE1, UBE2Q2P2, USP54, VPS8, WARS1, WASH5P, WDR11, WDR27, WDR45, YPEL5, ZC3H12C, ZFAND1, ZFAND3, ZKSCAN1, ZKSCAN8, ZNF277, ZNF419, ZNF528, ZNF711, ZNF862, ZSCAN30

Down-regulated or lower (250):
ALYREF, ANLN, APEX2, APLN, ARHGEF26, ARMC6, ASF1B, ATAD3A, AURKA, AURKB, B4GALT2, BCL2L12, BIRC5, BUB1B, C19orf48P, C1orf116, CCDC86, CCM2, CCNA2, CCND3, CCNF, CDC45, CDC6, CDCA2, CDCA3,
CDCA4, CDCA5, CDCA8, CDK1, CDK2, CDKN3, CDT1, CENPI, CENPM, CENPO, CENPP, CEP55, CHAF1A, CHEK1, CKB, CLN6, CLSPN, CMC2, COLGALT1, DBF4, DDIAS, DDX39A, DEGS1, DEPDC1B, DHFR,
DIAPH3, DNAJC9, DNMT1, DSCC1, DSN1, DTYMK, DYNC2I2, E2F1, E2F2, E2F7, E2F8, EBP, EME1, EMP2, ERCC6L, ESPL1, EXO1, FANCC, FANCD2, FANCG, FARSA, FDPS, FEN1, FIRRM, FOXM1,
GAMT, GEMIN4, GHR, GINS1, GINS2, GINS3, GINS4, GLO1, GPR158, GRIN3A, GSTO1, GTSE1, H2AZ1, HASPIN, HAUS8, HJURP, HNRNPM, HPRT1, HROB, HSPB1, ICMT, IMPDH1, JPT1, KANK2, KIF11,
KIF18B, KIF20A, KIF22, KIF4A, KIFC1, KNSTRN, KPNA2, LAD1, LIG1, LMNB1, LMNB2, LPCAT1, LRRC45, LSM4, LY6E, LYAR, MAD2L1, MAFB, MASTL, MCM10, MCM4, MCM5, MCM7, MCMBP, MDC1,
MELK, MGME1, MKI67, MPC2, MYBL2, MYO19, MYO1B, NCAPD2, NCAPD3, NCAPG, NCAPG2, NCAPH, NCAPH2, NDC1, NEMP1, NKX3-1, NT5DC2, NUDC, NUP93, NUSAP1, ORC6, PAQR4, PBK, PDXP, PER3,
PGAM1, PGAM5, PHLDA1, PIGW, PIMREG, PKMYT1, PLK4, POLA1, POLA2, POLD1, POLE2, PPIF, PPM1G, PRADC1, PRC1, PRIM1, PRIM2, PRPS2, PRR15L, PSMC3IP, PSMG1, PSRC1, PTGES3, RACGAP1, RAD51,
RAD51AP1, RANBP1, RBL1, RCC1, RCC1L, RFC3, RFC4, RFC5, RFWD3, RMI2, RNASEH2A, RNF168, RRM1, RRM2, RRP7A, SACK1D, SAMD1, SGO1, SHCBP1, SKA3, SLBP, SLC25A19, SLC29A1, SLC39A8, SMAD6,
SMS, SNRPB, SPAG5, SPC24, SPC25, SPIN4, SRM, STIL, STK39, STRA13, SUV39H1, TACC3, TAGLN2, TCF19, TCOF1, TCP1, TDP1, TEDC2, TICRR, TIMELESS, TK1, TMEM106C, TMEM109, TMEM201, TMEM70,
TMEM97, TMPO, TONSL, TOP3A, TPX2, TRAF2, TRIP13, TTF2, TUBA1B, TUBA3D, TUBA4A, TUBB4B, TUBG1, TYMS, UBE2T, UBR7, WDR62, WDR76, WNT7B, XRCC2, XRCC3, YWHAH, ZNF367, ZWILCH, ZWINT

Set: C4-2 Acly Inhibitor Enzalutamide GSE81796 1
Study: GSE81796
